Organism: Homo sapiens
Source: Harmonizome dataset LINCS L1000 CMAP Signatures of Differentially Expressed Genes for Small Molecules
Set type: small molecule perturbation
Association: gene-small molecule associations by differential expression of gene following small molecule perturbation
Measurement: gene expression by L1000 assay

Increased expression (65):
- 1060P11.3
- ACKR3 (atypical chemokine receptor 3)
- APBB2 (amyloid beta precursor protein binding family B member 2)
- ARC (activity regulated cytoskeleton associated protein)
- ATF3 (activating transcription factor 3)
- BAG3 (BAG cochaperone 3)
- BAMBI (BMP and activin membrane bound inhibitor)
- BEX4 (brain expressed X-linked 4)
- BHLHE41 (basic helix-loop-helix family member e41)
- BLNK (B cell linker)
- BTG1 (BTG anti-proliferation factor 1)
- CEBPB (CCAAT enhancer binding protein beta)
- CHI3L1 (chitinase 3 like 1)
- CHIC2 (cysteine rich hydrophobic domain 2)
- CLC (Charcot-Leyden crystal galectin)
- CLEC2B (C-type lectin domain family 2 member B)
- COL9A2 (collagen type IX alpha 2 chain)
- COXFA4L2 (cytochrome c oxidase hypoxia associated subunit FA4L2)
- CXCL8 (C-X-C motif chemokine ligand 8)
- DACH1 (dachshund family transcription factor 1)
- DDIT3 (DNA damage inducible transcript 3)
- DDIT4 (DNA damage inducible transcript 4)
- DLK1 (delta like non-canonical Notch ligand 1)
- DNAJB1 (DnaJ heat shock protein family (Hsp40) member B1)
- EGR1 (early growth response 1)
- FGL2 (fibrinogen like 2)
- FOSB (FosB proto-oncogene, AP-1 transcription factor subunit)
- FXYD6 (FXYD domain containing ion transport regulator 6)
- GPNMB (glycoprotein nmb)
- H2AC8 (H2A clustered histone 8)
- H2BC8 (H2B clustered histone 8)
- HMGCS1 (3-hydroxy-3-methylglutaryl-CoA synthase 1)
- HMOX1 (heme oxygenase 1)
- HSPA1A (heat shock protein family A (Hsp70) member 1A)
- HSPA6 (heat shock protein family A (Hsp70) member 6)
- IDO1 (indoleamine 2,3-dioxygenase 1)
- IER5 (immediate early response 5)
- JUN (Jun proto-oncogene, AP-1 transcription factor subunit)
- JUND (JunD proto-oncogene, AP-1 transcription factor subunit)
- KLF4 (KLF transcription factor 4)
- KLHL21 (kelch like family member 21)
- LCN2 (lipocalin 2)
- MAFF (MAF bZIP transcription factor F)
- MME (membrane metalloendopeptidase)
- MMP1 (matrix metallopeptidase 1)
- NCAM1 (neural cell adhesion molecule 1)
- NEAT1 (nuclear paraspeckle assembly transcript 1)
- NR4A1 (nuclear receptor subfamily 4 group A member 1)
- NUPR1 (nuclear protein 1, transcriptional regulator)
- OLFM4 (olfactomedin 4)
- OSBPL1A (oxysterol binding protein like 1A)
- PAN2 (poly(A) specific ribonuclease subunit PAN2)
- PCK1 (phosphoenolpyruvate carboxykinase 1)
- PEG3 (paternally expressed 3)
- PPP1R15A (protein phosphatase 1 regulatory subunit 15A)
- PPP1R3C (protein phosphatase 1 regulatory subunit 3C)
- PTN (pleiotrophin)
- RGCC (regulator of cell cycle)
- RGS5 (regulator of G protein signaling 5)
- S100P (S100 calcium binding protein P)
- SLC75A1 (solute carrier family 75 member 1)
- SPINK4 (serine peptidase inhibitor Kazal type 4)
- VEGFA (vascular endothelial growth factor A)
- XIST (X inactive specific transcript)
- ZSCAN18 (zinc finger and SCAN domain containing 18)

Decreased expression (48):
- FZD7 (frizzled class receptor 7)
- UNC13B (unc-13 homolog B)
- UBE2E1 (ubiquitin conjugating enzyme E2 E1)
- HOXC6 (homeobox C6)
- DAG1 (dystroglycan 1)
- EIF2S3 (eukaryotic translation initiation factor 2 subunit gamma)
- FEZ2 (fasciculation and elongation protein zeta 2)
- TIMP4 (TIMP metallopeptidase inhibitor 4)
- B3GNT1
- MICAL2 (microtubule associated monooxygenase, calponin and LIM domain containing 2)
- SERPINE2 (serpin family E member 2)
- SUV39H1 (SUV39H1 histone lysine methyltransferase)
- KLHL9 (kelch like family member 9)
- SACS (sacsin molecular chaperone)
- IGFBP6 (insulin like growth factor binding protein 6)
- CYP1B1 (cytochrome P450 family 1 subfamily B member 1)
- HOXA5 (homeobox A5)
- CD59 (CD59 molecule (CD59 blood group))
- ACBD3 (acyl-CoA binding domain containing 3)
- NNT (nicotinamide nucleotide transhydrogenase)
- TMEM164 (transmembrane protein 164)
- TGFBR2 (transforming growth factor beta receptor 2)
- MET (MET proto-oncogene, receptor tyrosine kinase)
- LAMC1 (laminin subunit gamma 1)
- CDKN1B (cyclin dependent kinase inhibitor 1B)
- SLC25A46 (solute carrier family 25 member 46)
- NAT1 (N-acetyltransferase 1)
- HOPX (HOP homeobox)
- CCNF (cyclin F)
- BICD2 (BICD cargo adaptor 2)
- CBR3 (carbonyl reductase 3)
- SELENOT (selenoprotein T)
- TNC (tenascin C)
- LASP1 (LIM and SH3 protein 1)
- TBC1D16 (TBC1 domain family member 16)
- JADE2 (jade family PHD finger 2)
- RBPMS (RNA binding protein, mRNA processing factor)
- ZBTB18 (zinc finger and BTB domain containing 18)
- POSTN (periostin)
- TMX1 (thioredoxin related transmembrane protein 1)
- NISCH (nischarin)
- GALNT2 (polypeptide N-acetylgalactosaminyltransferase 2)
- OXTR (oxytocin receptor)
- SEC23A (SEC23 homolog A, COPII component)
- MLEC (malectin)
- CD58 (CD58 molecule)
- PIP4K2B (phosphatidylinositol-5-phosphate 4-kinase type 2 beta)
- LOX (lysyl oxidase)

Set: BRD-A36275421_2-[(chloroacetyl)(3-chloro-4-methoxyphenyl)amino]-N-(2-phenylethyl)-2-thien-2-ylacetamide_HA1E_6.0_h_10.0_um
